Gene set: Genes Down-Regulated In Expression In Frontal Lobe Of Mbnl KO Myotonic Dystrophy Mice GSE68890
Species: Mus musculus
Database: Enrichr library HDSigDB Mouse 2021
Study: GSE68890
Set type: gene signatures collected for Huntington's disease research
Resource: https://www.hdinhd.org/

Genes (393):
Timm8b, Rpl28, Rab3c, Pde10a, Armcx2, Mettl23, Atic, Commd4, Ccdc60, St18, Dbi, Map1a, Col11a1, Ankrd11, Speg, Hsd17b10, Coasy, Sirt2, Lst1, Etfb, Rbpj, Dkk3, Uqcrq, Ap2m1, Syndig1,
Alcam, Ubash3b, Nfic, Shisa9, Elavl3, Sh3gl2, Dbnl, B4galt4, Traip, Wasf3, Gabarap, Arsg, Dpp9, Ndrg3, Ndufs7, Sccpdh, Morn2, Snx12, Ap1s2, Anapc1, Gnl1, Slc4a2, Syt11, Dut, Irak1,
Mboat7, Psat1, Prkcq, Ergic3, Nrp1, Itpr2, Slc35a2, Plod1, Synj1, Haus1, Pcdhgb4, Paqr9, Dgkd, Ldha, Akt3, Ist1, Rhno1, Creb3l2, Eif3a, Txndc9, Isca1, Hsp90ab1, Rell1, Inka2, Lfng,
Wnk1, Mylk, Auh, Klf3, Chd6, Gpr37l1, Slc24a4, Plekhg1, Bcan, Kdm4b, Cenpx, Ephb1, Cog4, Rbm28, Ccdc127, Trim9, Gatad2b, Tnik, Dgcr6, Ccdc92, Ptdss2, Gprc5b, Chtf8, Cep95, Ppp2r2a,
Copa, Acsbg1, Nckipsd, Exoc3, Mmp17, Eno2, Ociad1, Tet1, Luc7l2, Immp2l, Pgrmc2, Fem1c, Vapb, Cacna1b, Got2, Igsf6, Lsm12, Foxn3, Fbxo2, Micu1, Septin6, Akt2, Ptgs1, Slc38a12, Ssc5d,
Dusp11, Swi5, Asrgl1, Dgkb, Tnks2, Hmgb1, Tmem161a, Chd7, Rpusd1, Hspd1, Nek7, Ifi27l2b, Usp11, Cox7a1, Hdhd3, Smim19, Nol7, Arid4b, Pex12, Arl13b, Agl, Pdgfa, C1qb, Hsd3b9, Naa15,
Ctr9, Cep350, Acsl6, Asic1, Rps9, Atp8a2, Dpp8, Foxp1, Sharpin, Scrn1, Pacsin2, Cdh11, Arid4a, Tmem50b, Mypop, Slc48a1, Kif21b, Vdr, Cyrib, Plxdc2, Fndc5, Ahsa1, Mat2a, Cit, Clip1,
Rhag, Slc25a39, Ttll7, Rock1, Faap20, Slc25a3, Flad1, H2ac19, Pias4, Mfge8, Tpt1, Gss, Rpl11, Scaf4, Vcp, Fuz, Dnajc1, Lrrk2, Prpf19, Btbd8, Golgb1, Acot7, Kank1, Phgdh, Ccdc28b,
Ndufa3, Metrn, Snrk, Top1, Anapc11, Lypd1, Tmbim1, Rnd2, Rnpc3, Rnf7, Nudt16, Tcp1, Eif5b, Cntn2, Nnat, Anp32b, Npy, Nefh, Tceal3, Cox7a2, Ywhah, Stat1, Phyhipl, Spi1, Nat8l,
Usp8, Anapc16, Sulf1, Grm4, Minar2, Rc3h2, Abca2, Phlda3, Map4, Cnst, Smarca5, Erich3, Tshz1, Ttyh3, Mprip, Zdhhc9, Sorl1, Crtac1, B3galt6, Fam32a, Dync2i1, Xkr8, Calb2, Eml5, Pcmtd1,
Pdrg1, Stk16, Pcsk6, Skp1, Nemf, Pgap2, Hmgn1, Atp7a, Pacsin3, Zc3h13, Mrpl52, Nbdy, Dnajc9, Lrif1, Smyd3, Afdn, Zcchc17, Sltm, Oaz2, Mrpl48, Zmym1, Kcnab2, Synj2bp, Arpc1b, Dnpep,
Farsa, Alg3, Fbxo36, Akap5, Nmt1, Bin1, Pvalb, Xbp1, Tenm1, Kif21a, Rmnd1, Utp25, Pkp4, Ndufb2, Diaph2, Ace, Samhd1, Ntn3, Dpm2, Pigb, Tbc1d9b, Rab10, Ythdc1, Slco1c1, Usp47,
Lsm11, L1cam, Bola2, Slc35e1, Dhdh, Rgs8, Eif3k, Dnaaf1, Rpap3, Mrpl37, Disc1, Zbtb20, Rnf13, Bptf, Sacm1l, Epn2, Ccdc137, Fkbp2, Phf14, Tecr, Aig1, Ppdpf, Arhgap23, Zeb1, Rtf1,
Taldo1, Dpp6, Pqbp1, Egflam, Baz1b, Lonp1, Rtl8a, Tubgcp4, Npm3, Denr, Mapk8, Pdxk, Tsga10, Actr3, Cnn3, Tmem175, Cyb5r1, Cbr1, Golga4, Cbx6, Prkar1b, Slc25a12, Pfdn4, Parvb, Erbin,
Sgtb, Lgals8, Vps35, Idua, Nme1, Mrpl54, Crnkl1, Mettl16, Ankrd6, Gpd2, Krcc1, Eif3c, Dnm1l, Rpn2, Bmp7, Naa38, Parva, Akap9, Senp6, Spred2, Csmd2, Mlxipl, Enpp4, Rps13, Anapc13,
Tomm40, Eif1, Tmem219, Farsb, Gripap1, Crip2, Dqx1, Cd151, Exoc6b, Tmco1, Cisd1, Snn, Sash1, Urm1, Nipal2, Vat1, Dynll1, Rabl6
